GSE204752 2 V 0 SOTORASIB MOUSE
Mus musculus, Enrichr library RummaGEO DrugPerturbations 2025

Study: GSE204752
Set type: genes differentially expressed after treatment with a drug or compound
Resource: https://rummageo.com/

Down-regulated or lower (9):
Adrb1, Smpdl3a, Map3k7cl, Pde8a, Angptl7, Il1rapl2, Hnmt, Fam89b, Lmx1b
